Organism: Homo sapiens
Source: CM4AI KOLF21J CRISPRi Gene Perturbation Atlas, Harmonizome

Up-regulated genes (254):
SACM1L, KCNAB1, PABPC1L2B, COL26A1, PTH, C9orf152, LRRC4B, ITGA11, RGR, IL19, ARSF, RPP30, OVOL1, RUNX1, SNED1, UMODL1, GJA3, TRIM17, ALKAL1, ZNF598, TRPV6, NANOS3, PGR, KLF9, TMEM176A,
CYP2D6, DUOXA1, LRCOL1, KLHDC1, PTPRK, MDM4, GRB7, ATG7, GOLGA6L4, TRIM50, ZBTB14, CPA2, CNBD2, ABCC11, PIH1D2, PHKB, NUAK2, GRXCR2, CFL1, GFAP, OR10G3, CFAP276, TTC27, ZNF124, PLAAT2,
TRIM15, GATA3, MTMR12, WFDC8, SUPT20HL1, RFTN1, CCDC88A, SLA2, WDR27, GOLPH3, CCNY, BRI3BP, ADAMTS7, ANKRD13D, MTNR1B, CMTM2, CST1, TBC1D21, IQCF3, TOPAZ1, NAT2, NBDY, CCL27, WNT10B, DEFB134,
LIPT1, ZKSCAN3, TRIP13, CLEC4D, RGS8, CCDC92B, IRX1, EXOC1L, SMIM35, CA7, SLX1A, LIN28A, AMN, IL17B, DMRTC1B, C2orf66, TOMT, NWD2, ZNF827, WRN, SKOR1, CYP3A4, ANXA2, EVPL, PGA5,
HRCT1, PLCXD3, TENT5D, SLC5A5, ZNF99, NOTO, MON1B, MOV10L1, XPO1, DYNAP, KCNH6, TECPR1, ZNF207, RIMS2, TPSD1, STEAP4, ATOH8, CYP1A1, ISLR2, PSG9, BMAL2, ZNF143, HLA-DRB1, TNFSF15, G6PC1,
TSGA13, ATP1A4, NCKAP1L, KLF2, MYL10, C1GALT1C1L, AKR1C2, TENT4A, SHISA5, EMCN, NTRK2, FANCA, METTL21A, P2RX2, CYP4F22, C19orf12, PSD2, ARID1A, FERMT1, ZC2HC1B, PMIS2, DUSP9, HIKESHI, N4BP2, TNFSF9,
PNMA3, PRR11, CLEC7A, CD22, ANXA10, MOS, DDX28, CIB3, CYB561D1, TREM2, PCDHGA12, PRND, SPINK9, NPIPB9, NOTUM, DDX27, OSGIN1, COLEC10, CCNB1, ARID3B, SCRT2, CCL3L3, KLHL6, C6orf120, UGT2B4,
GDAP2, DEF6, BPNT2, CHST5, ODR4, SCGB1A1, PTF1A, POU4F3, LMOD2, CLEC20A, ANXA13, EYA4, SLC22A8, EXOC6B, TREM1, SERPINC1, DEFB135, FMO1, MS4A12, MOAP1, HHEX, KANSL1, ABCC12, SMIM5, ZSWIM7,
QTRT2, SYNGR4, LRRC43, SCARB2, PCARE, KCNK9, HSD17B13, NEK8, MRPS10, DRC5, CNTNAP3C, CALCRL, PNLIP, GADL1, HTRA4, SETDB2, CARD8, KCNQ5, CNGB1, GAD2, NMUR1, FMOD, NAB2, HTR4, DPP4,
PRICKLE4, DEGS2, RFX6, CYP2C19, WFDC9, MYOM3, CDK11A, CISD2, DLK1, NNMT, OXT, CRACDL, DLK2, UBR2, OAS3, PENK, SEPTIN14, AMH, IRX3, NTRK1, PLAAT1, LBX1, ELF3, KLK2, ODF4,
NPPB, TSLIG3A, DYNLT5, HAMP

Silenced gene: ZNF480
